CDX2 KO MOUSE GSE12999 CREEDSID GENE 773 UP
Mus musculus (genes given as human orthologs), ChEA3 benchmark signatures

Content: genes that go up after a single transcription factor is knocked out, knocked down or overexpressed (GEO study)

Genes (507):
VBP1, CCT7, PERP, CD24, GSN, H2AZ1, RBMXL1, COX5A, PHLDA1, HNRNPK, ASAH1, NUDCD2, EIF1, CYB5A, RPS27A, YWHAB, ASNS, TOMM20, SLC25A4, ATP5MF, AKR1A1, RHOC, CYCS, BASP1, RPS15,
GPX1, RPS23, RPL39, SLC2A1, CALD1, CKS2, HMGN1, RPL10, NDUFB11, PSMD14, DPY30, BEX4, NACA, BEX3, RPS11, PGRMC1, TCP1, NAP1L1, RPL10A, TMSB10, RPL23A, RNF128, THBS1, U2AF1, WNK1,
RPSA, NHP2, EIF4A1, RPL37A, RPL32, NDUFS6, PRKCI, F3, RPL19, ATP6V1F, ERH, NEDD8, MRFAP1, RBBP7, MYL6, RPS14, RPS17, ARPC3, ANP32B, PRTG, PEBP1, CALM1, HSP90B1, MARCKSL1, PTMA,
S100A11, NDUFA2, EIF3K, PRPF8, H19, DYNLL1, NDUFA13, POLR2M, RPL5, CDK1, ATP6V0E1, PTGES3, CLTC, RPL26, RPLP0, SLC25A3, YWHAE, TUBB6, LAPTM4A, CCT6A, FN1, PDCD5, CKS1B, SKP1, RPL27,
NANOG, PMP22, RPL24, RPL8, SARNP, CDK4, COX6A1, SERPINH1, DDX5, GJA1, CAPZA2, SGK1, CAPN2, RACK1, NME2, ATP5PD, SEC61G, GOLGA7, COX4I1, ACOT9, CNBP, BSG, VGF, COX5B, CNN2,
FAT1, CYC1, ODC1, VPS35, CD81, CDH1, AJUBA, NPM1, CTNNB1, RPL22L1, PFDN1, RANBP1, ANXA5, RPS13, GDI2, PABPC1, YBX3, RPL38, VDAC3, TIMM23, NUTF2, DDX17, TUBA1C, PKM, CDC42,
ITGA6, CALM2, NEDD4, AHCY, RPS9, PSMA4, SEM1, CDC34, FNTA, ANXA1, IFITM2, MDK, MDM2, RPS20, PPP1CA, COX7A2, MORF4L2, YWHAH, VIM, RBMS1, RPL14, RPS5, CNIH1, EIF4A2, RPL36,
PSMB4, IFIT3, UBC, EIF4G2, UBE2E1, HNRNPA2B1, ACTN1, RPL35, ARF1, TAGLN, RPLP2, DSP, RPL36AL, LBR, RPL27A, MDH2, BEX1, DDX3X, LDHA, S100A6, PSMA5, EIF3A, EEF1G, PAICS, TIMM17A,
HSP90AA1, HAX1, IER3, FYRD1, C1QBP, EEF1B2, TXNDC17, SNX17, CITED2, NONO, ACTB, RPL28, COXFA4, TCEAL9, ARF4, PSMD6, PHLDA3, TCEAL8, MRPL24, SUMO2, PSME2, COX6C, PHLDB2, ARL4C, RPL18A,
SNRPD2, UBA52, RPL15, CSDE1, FLOT2, MCL1, ADSS2, COL1A1, HSPE1, RPL13, SNU13, RPS8, DNAJC8, IGFBP4, EIF3I, PLIN2, RPL34, CCN2, ERRFI1, RPL9, ACTR3, SRSF5, POLR2G, B2M, COL18A1,
MSH6, UQCRC2, CALR, VDAC2, ATP5F1B, HNRNPA0, SINHCAF, PPIA, TMA7, SLC2A3, PSMB6, PPIB, ATP6V0C, PNO1, TMEM165, PSMB7, RPS21, F2R, ITM2A, PCBP1, TBCA, HNRNPU, EYA4, COX8A, SPTAN1,
SWI5, EIF3E, TRH, RPS7, ATP5PF, PFN1, MAGOH, SDHB, ATXN10, GABARAP, RPL35A, EIF5A, KRT8, RPL7A, RPS25, FAU, PSMA6, RPL7, OAZ1, CTBP2, RPL6, PSMA3, ROMO1, TOMM6, ARL6IP1,
TSC22D1, CSE1L, ACTN4, RPL36A, SET, PRDX1, CRIPTO, ANXA3, IGFBP2, SUMO1, HNRNPAB, HSPB1, CTSD, UTP3, PSMD12, NDUFA7, SPINT2, RPL21, FNBP1L, CAPZA1, CCNG1, CSTB, NDUFB6, EEF2, HSPA5,
TUBA1A, ALDOA, PPP2R1A, IFITM3, APRT, RCN3, RPS12, NDUFV2, RPS15A, SPP1, PGK1, HINT1, RAN, SOX2, PGAM1, ELOB, JPT2, HCFC1R1, EIF3D, NCKAP1, EIF3G, TPT1, DHX15, NUCLEOLIN, AP2M1,
SLIRP, MYADM, AMOTL2, STMN1, H3-3B, VDAC1, CAPNS1, PSMB5, RPL4, CTSL, CCT5, KPNA2, SEPTIN4, MYL12A, SERPINE2, GPX4, RPLP1, IFITM1, PCNA, HDAC1, ATP5F1D, NME1, SNRPE, FKBP3, RPL18,
LGALS1, RHEB, RPS29, AKAP12, MSN, HNRNPF, RPL12, SSR3, EIF2S2, FAM25C, CACYBP, CFL1, RPL3, HNRNPC, TSPAN3, GARS1, RNPS1, RPS3, SNRPB, ZFP42, RPL23, PCBP2, MTM1, GLRX3, HSP90AB1,
MORF4L1, HNRNPH1, LAMP1, SPARC, DSTN, RPS27L, CAPZB, FLNA, GRB10, GNG5, TPI1, YWHAZ, TMSB4X, COX7A2L, ACTA1, PPP2CA, PSMA2, CCT4, POLR2L, RPS18, RRAS2, UBA2, HSPD1, SRP14, TUBA1B,
TPM1, UQCRB, BANF1, RAB1A, NR1I4, GAPDH, UBXN1, NAE1, DYNC1I2, ERO1A, CUL4B, RPS27, TUBB2B, CSRP2, COX6B1, DEK, BTF3, SNRPG, PHGDH, CLDN6, MFGE8, DDIT4, NDUFA1, RPL22, PABPN1,
FXYD6, PPID, TMED9, TRIM28, ARPC2, PPP1CC, TJP1, POLR1D, IMPDH2, EEF1A1, EIF4H, FKBP1A, KRT18, RPS26, HMGB1, H2AX, ATP5MK, HSPA8, TPM4, RBBP4, CNN3, PLP2, PRDX2, ACTG1, RBP1,
P4HB, RPL11, SLC25A5, RPL13A, ATP5PB, PAIP2, PACSIN2, VCL, RPS28, PPP1CB, CCT2, SCPEP1, YWHAQ, HNRNPUL1, UBE2C, RPS2, S100A10, ATP5F1A, RPS10, MATR3, PRMT1, DDB1, CFDP1, ATP5MC3, RPL41,
SPCS1, SSR2, RPS24, GNAI2, EIF3F, VCP, GPS1
